Organism: Homo sapiens
Source: Enrichr library LINCS L1000 Chem Pert
Set type: genes differentially expressed after treatment with a drug or compound
Resource: https://clue.io/

Up-regulated or higher (69):
- TBC1D1 (TBC1 domain family member 1)
- LGR4 (leucine rich repeat containing G protein-coupled receptor 4)
- IL16 (interleukin 16)
- OPRPN (opiorphin prepropeptide)
- CCDC7 (coiled-coil domain containing 7)
- XK (X-linked Kx blood group antigen, Kell and VPS13A binding protein)
- ZNF821 (zinc finger protein 821)
- APOA1 (apolipoprotein A1)
- ARHGDIA (Rho GDP dissociation inhibitor alpha)
- LOC100508797
- NR3C2 (nuclear receptor subfamily 3 group C member 2)
- AFF1 (ALF transcription elongation factor 1)
- FAM234B (family with sequence similarity 234 member B)
- ATP6V0A1 (ATPase H+ transporting V0 subunit a1)
- PPIA (peptidylprolyl isomerase A)
- NR3C1 (nuclear receptor subfamily 3 group C member 1)
- PRR16 (proline rich 16)
- ZBTB24 (zinc finger and BTB domain containing 24)
- AHCYL2 (adenosylhomocysteinase like 2)
- KRT31 (keratin 31)
- ITGA2B (integrin subunit alpha 2b)
- NRP1 (neuropilin 1)
- ZNF512B (zinc finger protein 512B)
- PARM1 (prostate androgen-regulated mucin-like protein 1)
- PABPC4 (poly(A) binding protein cytoplasmic 4)
- TGFB2 (transforming growth factor beta 2)
- ITCH (itchy E3 ubiquitin protein ligase)
- IGFALS (insulin like growth factor binding protein acid labile subunit)
- OTUB1 (OTU deubiquitinase, ubiquitin aldehyde binding 1)
- IFT81 (intraflagellar transport 81)
- ADRA1A (adrenoceptor alpha 1A)
- GNA15 (G protein subunit alpha 15)
- NEU2 (neuraminidase 2)
- SYNRG (synergin gamma)
- CBLL1 (Cbl proto-oncogene like 1)
- DYNC1LI2 (dynein cytoplasmic 1 light intermediate chain 2)
- WASHC3 (WASH complex subunit 3)
- ADAM17 (ADAM metallopeptidase domain 17)
- SYNE2 (spectrin repeat containing nuclear envelope protein 2)
- ERAL1 (Era like 12S mitochondrial rRNA chaperone 1)
- KIR2DS5 (killer cell immunoglobulin like receptor, two Ig domains and short cytoplasmic tail 5)
- PHC1 (polyhomeotic homolog 1)
- NUBP2 (NUBP iron-sulfur cluster assembly factor 2, cytosolic)
- TNFAIP8 (TNF alpha induced protein 8)
- DIMT1 (DIM1 rRNA methyltransferase and ribosome maturation factor)
- LGI2 (leucine rich repeat LGI family member 2)
- SLCO5A1 (solute carrier organic anion transporter family member 5A1)
- DCAF11 (DDB1 and CUL4 associated factor 11)
- PPP2R5D (protein phosphatase 2 regulatory subunit B'delta)
- NR4A3 (nuclear receptor subfamily 4 group A member 3)
- P2RY2 (purinergic receptor P2Y2)
- IGHM (immunoglobulin heavy constant mu)
- NR0B2 (nuclear receptor subfamily 0 group B member 2)
- CDKL3 (cyclin dependent kinase like 3)
- PTPRO (protein tyrosine phosphatase receptor type O)
- KIF22 (kinesin family member 22)
- PPFIBP2 (PPFIB scaffold protein 2)
- MSX1 (msh homeobox 1)
- PRDM5 (PR/SET domain 5)
- IFRD1 (interferon related developmental regulator 1)
- OR1D2 (olfactory receptor family 1 subfamily D member 2)
- NR0B1 (nuclear receptor subfamily 0 group B member 1)
- SNRPD3 (small nuclear ribonucleoprotein D3 polypeptide)
- IDH3A (isocitrate dehydrogenase (NAD(+)) 3 catalytic subunit alpha)
- ULK2 (unc-51 like autophagy activating kinase 2)
- TANK (TRAF family member associated NFKB activator)
- OPRM1 (opioid receptor mu 1)
- IFNA10 (interferon alpha 10)
- SEC63 (SEC63 protein translocation regulator)

Down-regulated or lower (121):
- ABCA5 (ATP binding cassette subfamily A member 5)
- ABCG1 (ATP binding cassette subfamily G member 1)
- ABHD2 (abhydrolase domain containing 2, acylglycerol lipase)
- ACO2 (aconitase 2)
- ACTB (actin beta)
- ACTG1 (actin gamma 1)
- ACYP2 (acylphosphatase 2)
- ADAM11 (ADAM metallopeptidase domain 11)
- ADCY10 (adenylate cyclase 10)
- ADM (adrenomedullin)
- AIMP2 (aminoacyl tRNA synthetase complex interacting multifunctional protein 2)
- AKAP10 (A-kinase anchoring protein 10)
- AKR1C1 (aldo-keto reductase family 1 member C1)
- AMDHD2 (amidohydrolase domain containing 2)
- ANGPTL2 (angiopoietin like 2)
- AOX1 (aldehyde oxidase 1)
- AP1M2 (adaptor related protein complex 1 subunit mu 2)
- ARHGAP25 (Rho GTPase activating protein 25)
- ARID5B (AT-rich interaction domain 5B)
- ARPC2 (actin related protein 2/3 complex subunit 2)
- ASB1 (ankyrin repeat and SOCS box containing 1)
- ASMTL-AS1 (ASMTL antisense RNA 1)
- ASPN (asporin)
- BABAM2 (BRISC and BRCA1 A complex member 2)
- BCAT2 (branched chain amino acid transaminase 2)
- BLK (BLK proto-oncogene, Src family tyrosine kinase)
- BSPRY (B-box and SPRY domain containing)
- C11orf71 (chromosome 11 open reading frame 71)
- CALM1 (calmodulin 1)
- CALM3 (calmodulin 3)
- CAMK1G (calcium/calmodulin dependent protein kinase IG)
- CARMIL1 (capping protein regulator and myosin 1 linker 1)
- CASP3 (caspase 3)
- CBFB (core-binding factor subunit beta)
- CCDC59 (coiled-coil domain containing 59)
- CCHCR1 (coiled-coil alpha-helical rod protein 1)
- CCL5 (C-C motif chemokine ligand 5)
- CCR9 (C-C motif chemokine receptor 9)
- CD59 (CD59 molecule (CD59 blood group))
- CD84 (CD84 molecule)
- CDHR1 (cadherin related family member 1)
- CELF3 (CUGBP Elav-like family member 3)
- CELSR1 (cadherin EGF LAG seven-pass G-type receptor 1)
- CENPC (centromere protein C)
- CHI3L1 (chitinase 3 like 1)
- CLEC16A (C-type lectin domain containing 16A)
- COPS7A (COP9 signalosome subunit 7A)
- CPNE6 (copine 6)
- CRBN (cereblon)
- CREB3L1 (cAMP responsive element binding protein 3 like 1)
- CREBL2 (cAMP responsive element binding protein like 2)
- CSPG5 (chondroitin sulfate proteoglycan 5)
- CTRL (chymotrypsin like)
- DAXX (death domain associated protein)
- DDIT4 (DNA damage inducible transcript 4)
- DDR1 (discoidin domain receptor tyrosine kinase 1)
- DHRS12 (dehydrogenase/reductase 12)
- DMC1 (DNA meiotic recombinase 1)
- DNAI2 (dynein axonemal intermediate chain 2)
- DNAJA3 (DnaJ heat shock protein family (Hsp40) member A3)
- DOK5 (docking protein 5)
- EDNRB (endothelin receptor type B)
- EEF1D (eukaryotic translation elongation factor 1 delta)
- EHMT1 (euchromatic histone lysine methyltransferase 1)
- EML3 (EMAP like 3)
- ETHE1 (ETHE1 persulfide dioxygenase)
- EXO5 (exonuclease 5)
- FBXL12 (F-box and leucine rich repeat protein 12)
- FKBP4 (FKBP prolyl isomerase 4)
- GAPDH (glyceraldehyde-3-phosphate dehydrogenase)
- GBX2 (gastrulation brain homeobox 2)
- GDI2 (GDP dissociation inhibitor 2)
- GFER (growth factor, augmenter of liver regeneration)
- GHITM (growth hormone inducible transmembrane protein)
- GJB1 (gap junction protein beta 1)
- GP2 (glycoprotein 2)
- GTF2E2 (general transcription factor IIE subunit 2)
- HAND2 (heart and neural crest derivatives expressed 2)
- HEBP1 (heme binding protein 1)
- HEG1 (heart development protein with EGF like domains 1)
- HIKESHI (heat shock protein nuclear import factor hikeshi)
- HLTF (helicase like transcription factor)
- HROB (homologous recombination factor with OB-fold)
- HSPH1 (heat shock protein family H (Hsp110) member 1)
- IFT38 (intraflagellar transport 38)
- IGFBP3 (insulin like growth factor binding protein 3)
- ILK (integrin linked kinase)
- INPP1 (inositol polyphosphate-1-phosphatase)
- JADE2 (jade family PHD finger 2)
- JMJD6 (jumonji domain containing 6, arginine demethylase and lysine hydroxylase)
- KHDC4 (KH domain containing 4, pre-mRNA splicing factor)
- KIF14 (kinesin family member 14)
- KIF5C (kinesin family member 5C)
- KLHL21 (kelch like family member 21)
- LIPA (lipase A, lysosomal acid type)
- LYRM1 (LYR motif containing 1)
- MAP3K4 (mitogen-activated protein kinase kinase kinase 4)
- MELK (maternal embryonic leucine zipper kinase)
- MNAT1 (MNAT1 component of CDK activating kinase)
- NALF2 (NALCN channel auxiliary factor 2)
- NNT (nicotinamide nucleotide transhydrogenase)
- PHGDH (phosphoglycerate dehydrogenase)
- PRCP (prolylcarboxypeptidase)
- PTK2B (protein tyrosine kinase 2 beta)
- RAB3GAP1 (RAB3 GTPase activating protein catalytic subunit 1)
- RECK (reversion inducing cysteine rich protein with kazal motifs)
- RPN1 (ribophorin I)
- SDHB (succinate dehydrogenase complex iron sulfur subunit B)
- SFN (stratifin)
- SH3BP5 (SH3 domain binding protein 5)
- SKIC2 (SKI2 subunit of superkiller complex)
- SMIM8 (small integral membrane protein 8)
- SMNDC1 (survival motor neuron domain containing 1)
- SORBS3 (sorbin and SH3 domain containing 3)
- STAT3 (signal transducer and activator of transcription 3)
- STAT5B (signal transducer and activator of transcription 5B)
- TMCO1 (transmembrane and coiled-coil domains 1)
- TMEM109 (transmembrane protein 109)
- TMEM97 (transmembrane protein 97)
- TP53BP1 (tumor protein p53 binding protein 1)
- YJU2 (YJU2 splicing factor homolog)

Gene set: CPC014 HA1E 6H-BRD-A60245366-10.0
